Gene set: CPC014 HT29 6H-stock1n-27488-10.0
Species: Homo sapiens
Database: Enrichr library LINCS L1000 Chem Pert
Set type: genes differentially expressed after treatment with a drug or compound
Resource: https://clue.io/

Up-regulated or higher (71):
AASS ACSF2 AMDHD2 AMT AMZ2 APOE ARHGAP28 ARHGEF15 ARPC2 ATOX1 ATP11A AZGP1P1 BCKDHB BCLAF1 BCR BNC2 CA14 CACNG5 CAPZA2 CARMIL1 CASC3 CCKAR CCL25 CD74 CDADC1
CDHR1 CENPS CHRNG CLEC4A CRBN CRY2 DNAI2 DSG2 ERLIN1 FDFT1 FGF14 HEBP1 HLF HLTF HNF4G HOMER2 HSPH1 ITGB3 JPT2 KHDRBS3 LOC644450 LOXL1 LST1 LYRM1 MELK
NALF2 NOTCH1 NPR2 NR2F6 PMM2 PMPCA PNLIPRP2 POLD4 PROS1 PTBP2 PTK2B RARB RBMX SH3BP5 ST3GAL6 SYNGR3 SZRD1 TLCD3A USP14 VAV3 XYLB

Down-regulated or lower (29):
ANAPC5, ARL1, ASS1, ATP6V1A, AURKA, BRCA2, CALM1, CD27, CPOX, CREBBP, DPP6, FXR2, GFPT1, GPAA1, GRID2, IFT81, IGFBP1, IL1R1, IRF5, MPP3, NRP1, PLPP1, PREPL, RBCK1, SGF29,
SPAG7, TMCO1, UBE2L6, USP7
